Organism: Homo sapiens
Source: ChEA3 benchmark signatures
Content: genes that go up after a single transcription factor is knocked out, knocked down or overexpressed (GEO study)

Genes (482):
AAK1, ABCA1, ACTB, ACTG1, ACTN4, ACTR2, ADAM19, ADAMTS12, ADAR, ADRA2A, AFAP1, AFF4, AGTR1, AHNAK2, ALCAM, ALDH3A2, ANGPTL2, ANTXR1, ANTXR2, ANXA2, ANXA6, AP2B1, AP2M1, APC, APCDD1,
APOE, APP, ARCN1, ARF1, ARF3, ARF4, ASCC3, ASCL1, ASIC1, ASPH, ASS1, ATP1A1, ATP5F1A, ATP5F1B, ATP6V0C, ATP6V1A, AZIN1, B2M, B3GNT5, B4GALT1, BCL2L1, BCL2L11, BDKRB2, BMP2, BMP3,
BMPER, BOC, BRD4, BRINP1, BSG, C1QTNF3, C1S, C3, CACNA1A, CALD1, CALM2, CALM3, CALR, CANX, CAP1, CAPNS1, CAPRIN1, CCDC80, CCND1, CCT3, CCT6A, CD24, CD63, CD82, CD99,
CDK6, CDON, CELF2, CELSR1, CFAP251, CFH, CFL1, CHD4, CHPF, CHRNA1, CHST15, CIT, CLIC4, CLSTN2, CLTC, CLU, CMKLR1, COL12A1, COL3A1, COL4A1, COL4A2, COL5A2, COL6A1, COL6A2, COL6A3,
COL6A6, COLGALT2, COPA, COPB2, CORO1C, CORO7, COXFA4, CPE, CREG1, CRYAB, CSDE1, CSPG4, CST3, CTNNA1, CTNNB1, CTNND1, CTSL, CUZD1, CXCL12, CYFIP2, DBN1, DCN, DCTN1, DDB1, DDOST,
DDX24, DDX5, DDX6, DIXDC1, DKK3, DLL3, DMPK, DOC2B, DOCK9, DRD2, DSEL, DSTN, DYNC1H1, DYNC2H1, EEF1A1, EEF1G, EEF2, EID1, EIF3C, EIF3E, EIF4A1, EIF4B, EIF4EBP2, EIF4G2, EIF4H,
EIF6, ELOVL5, EPHB1, ERLN, FABP5P11, FAM20A, FAT1, FBLN2, FGL2, FLNA, FLNC, FN1, FNDC1, FNDC5, FOXN3, FRMD6, FSTL1, G3BP2, GALNT1, GALNT10, GALNT18, GALNT2, GANAB, GAPDH, GJA1,
GJB2, GLG1, GNAS, GNB1, GNS, GOLM1, GPC1, GSK3B, GTF2I, GTF3C1, H3-3B, HDLBP, HECTD1, HEPH, HEXA, HLA-A, HLA-B, HLA-C, HMOX1, HNRNPA1, HNRNPA2B1, HNRNPK, HNRNPM, HNRNPU, HSP90AA1,
HSP90AB1, HSP90B1, HSPA5, HSPA8, HSPD1, HYOU1, IGF2R, IQSEC1, ISLR, ITGA6, ITGA7, ITGB1, ITGBL1, ITM2B, KCNMA1, KCTD10, KCTD12, KIDINS220, KIF5B, KIRREL1, KLF10, LAMA2, LAMA5, LAPTM4B, LASP1,
LDHB, LGALS1, LGALS3BP, LIPG, LOXL1, LOXL4, LPGAT1, LPL, LRPPRC, MACF1, MAFB, MAGED1, MAMDC2, MAN1C1, MAN2A1, MAP1B, MAP4K4, MARCKS, MASP1, MAT2A, MATR3, MDK, MDM2, METAP1, MGAT5,
MLEC, MLLT11, MLXIP, MME, MMP14, MMP2, MRFAP1, MT-ATP6, MT-CO1, MT-CO2, MT-CO3, MT-CYB, MT-ND1, MT-ND2, MT-ND3, MT-ND4, MT-ND4L, MT-ND5, MT-ND6, MTATP6P1, MTPN, MTRNR2L1, MTRNR2L12, MTRNR2L8, MVP,
MXRA8, MYH9, MYL6, MYL9, MYO5B, NACA, NCOR2, NEFL, NES, NIN, NNMT, NOTCH2, NOTCH3, NPM1, NPPC, NR3C1, NRCAM, NRN1, NSG2, NUCLEOLIN, NUMA1, OLFML2B, OS9, P4HA2, P4HB,
PABPC1, PADI2, PALLD, PCSK6, PDIA3, PDIA6, PENK, PFN2, PGD, PHACTR2, PHC2, PLOD1, PLTP, PLXDC1, PLXDC2, PLXNB2, POLR2A, POLR2B, POR, POSTN, PPIA, PPM1L, PRKAR1A, PRRX1, PSMD2,
PTGDS, PTGER3, PTGFRN, PTMA, PTPN11, PURB, PXDN, RAB6A, RACK1, RANBP2, RARRES2, RBBP4, RBFOX2, RBM3, RCN1, RGMB, RHOU, RIMS3, RIN2, ROBO1, RPL11, RPL13A, RPL15, RPL19, RPL23,
RPL3, RPL32, RPL37A, RPL4, RPL41, RPL5, RPL6, RPL7, RPL7A, RPL8, RPLP0, RPLP1, RPLP2, RPN2, RPS11, RPS18, RPS2, RPS23, RPS27A, RPS3, RPS3A, RPS4X, RPS6, RPS8, RPSA,
RRBP1, RTN3, RTN4, S100A13, SCG2, SCRN1, SDC2, SEC31A, SEC61A1, SECTM1, SEL1L3, SELENON, SEMA6A, SEMA6B, SEPTIN11, SEPTIN6, SERINC2, SERPINF1, SFRP1, SH3BGRL3, SH3PXD2A, SHC1, SIRT2, SKP1, SLC12A2,
SLC12A7, SLC25A6, SLC2A1, SLC39A9, SMARCA4, SMARCA5, SNRPN, SNTB2, SOX4, SPARC, SPOCK1, SPON2, SPTAN1, SPTB, SPTBN1, SSR1, SSR3, SSTR1, SSTR2, ST13, ST3GAL4, STMN1, STS, SULF1, SULF2,
SURF4, SVIL, TAOK1, TCAF1, TCF7L2, TEAD1, TENM2, TENM4, THBS2, TIPARP, TM9SF2, TMED2, TMEM123, TMEM132A, TMEM158, TMSB10, TMSB4X, TNFRSF10B, TNPO1, TNS1, TP53INP2, TPM1, TPT1, TRIO, TRIP12,
TSPAN33, TSPAN5, TTC3, TTYH3, TUBA1A, TUBB2A, TUBB3, UBA1, UBB, UBC, UBE2V1, UBE3C, UGGT1, UHMK1, UQCRC2, VCAN, VCP, VOPP1, WASF2, WDR1, XBP1P1, XRCC5, YBX1, YBX3, YWHAB,
YWHAE, YWHAG, YWHAQ, YWHAZ, ZC3HAV1, ZMAT3, ZNF106

Experiment: REST SHRNA C2 HUMAN GSE90068 PBMPA RNASEQ UP
